# ESRP2

Organism: Homo sapiens
Source: CM4AI KOLF21J CRISPRi Gene Perturbation Atlas, Harmonizome

Up-regulated genes (258):
AADACL3, ACKR3, ACSBG2, ADAMDEC1, ADGRA1, ADGRG7, ADRA2A, ALG14, AMER3, AMIGO1, ANGPTL5, APBB1, APBB1IP, APOA1, APOBEC4, AQP4, ARHGAP20, ARL14EPL, ARR3, ASB12, ASTL, ATP13A2, BPIFB1, C17orf113, C19orf38,
C1QL4, C1QTNF9, C22orf31, CACNG2, CALHM1, CBLN3, CCDC17, CCDC197, CCN5, CCNP, CD34, CD53, CERKL, CETP, CFAP44, CFAP70, CFAP99, CHRD, CHRNB3, CIST1, CKM, CLEC4C, CLEC6A, CLIC3, CNR2,
COL20A1, CPHXL, CPLANE2, CREB3L4, CSTA, DEFB109B, DLK2, DLX3, DMAC1, DNAJB13, DOK7, DRD2, EDN2, EFNB3, ENDOU, ERVV-1, EZHIP, F2RL3, FBXW5, FCMR, FCRLA, FCRLB, FGF7, FGFR3, FIMP1,
FOXJ1, FOXO3, FOXRED2, FSAF1, GALNT13, GATA2, GCN1, GJD2, GOLGA8M, GP5, GPR162, GPR75, GPRC6A, GYPE, GZMM, H1-6, H2AC15, H3-5, HCRT, HGD, HLF, HLX, HMGB4, HNF1B, HPGDS,
HS3ST3B1, HUS1B, HYOU1, IL1RAPL2, IL22RA1, ILRUN, ITGAD, IZUMO3, KCNA2, KCNA5, KIAA0040, KISS1, KLF9, KMO, KMT2A, KRT86, LIPH, LOC114841035, LPP, LRRC15, LRRD1, LVRN, LY6G6D, MAP3K19, MARCHF10,
MATCAP1, MBLAC1, MEIG1, MFAP4, MIA, MRPS30, MS4A12, MS4A14, MS4A4E, MS4A6E, MTTP, MYF6, MYLK2, MYOZ2, NAA11, NAPG, NCMAP, NEU4, NGRN, NLRP6, NPAP1, NPIPA3, NPIPA8, NPIPA9, NPIPB7,
NPIPB9, NPPC, NR1D1, NR1H4, NRBP1, NRN1, NT5E, NUPR1, NUTM2F, NXF2, OR10A6, OR1F1, OR2A1, OR2A12, OR2F1, OR4N2, OR56B4, OR5A1, OR5P3, OXTR, PADI6, PAX5, PCDHB9, PDE1B, PEX5L,
PHF3, PIM2, PLAAT2, PLCZ1, PLET1, PNMA8C, PNOC, PRR4, PRSS21, PRSS36, PSMD8, PTGFR, PTPN7, RAP1GAP2, RASSF4, RBM10, RCC1L, RCE1, RELCH, RGS4, RNF224, RPA4, S100G, S1PR1, SAXO2,
SCGB1D2, SEPTIN9, SERPINA5, SFTPB, SHISA8, SLC13A5, SLC25A11, SLC25A26, SLC36A2, SLC39A5, SLC49A3, SLC8A2, SMCO3, SNTA1, SNTN, SNX12, SPATA22, SPEF1, SRMS, ST8SIA1, STAB1, STIM1, SYCP2, SYNE3, SYNE4,
SYT13, TAF1L, TAGAP, TAT, TBC1D26, TBR1, TEKT3, TEX19, THPO, TLDC2, TLNRD1, TLR2, TMEM202, TMEM215, TMEM40, TMEM45B, TMIE, TMIGD3, TRIM74, TSLP, TUBA3D, UGT1A6, UMOD, VWC2L, WDR38,
WNT16, YY2, ZBED1, ZMYM6, ZMYND15, ZNF561, ZNF582, ZNF648
